Organism: Homo sapiens
Source: Enrichr library LINCS L1000 Chem Pert
Set type: genes differentially expressed after treatment with a drug or compound
Resource: https://clue.io/

Up-regulated or higher (82):
NPEPL1 LEPR APEH RPA2 ARFIP1 ARMC1 AP1S1 ARMH3 COPZ2 GNL3L BTF3P11 ATP6V1E1 ANXA7 WNT7A WSB2 GOLGA1 RREB1 CYP1A2 CASP10 ADCY9 SSTR3 TBC1D1 CAPN1 ZNF821 CRTAP
CERS4 PHKB IL16 PLSCR2 EDA2R RAP1GAP SRGN ATP2B1 TCP10L3 THAP11 ADGRG1 ITGA6 BEX4 RFPL2 RFX1 SLC3A2 PKLR ATOSB TRIM13 CRTC1 SLC22A1 NPM3 PRDX1 RPL18 AURKA
DNAJA2 HMOX2 SCCPDH ABHD2 SHTN1 IL17RC ITGA5 SLC29A1 SOX11 AP3S2 SSBP2 CACNG5 ATXN10 EHD1 RGS5 ATP6V0E1 LGI1 PATZ1 CYTH1 MEAK7 ADRA1A PLXNA1 ARID5B NPM1 ERC2
SIKE1 REEP4 WIPF2 SLC30A10 PLS1 CTRB2 COQ8A

Down-regulated or lower (102):
- CAD (carbamoyl-phosphate synthetase 2, aspartate transcarbamylase, and dihydroorotase)
- HUS1 (HUS1 checkpoint clamp component)
- ADAM23 (ADAM metallopeptidase domain 23)
- ADGRE5 (adhesion G protein-coupled receptor E5)
- COMT (catechol-O-methyltransferase)
- CARD8 (caspase recruitment domain family member 8)
- ENTPD4 (ectonucleoside triphosphate diphosphohydrolase 4)
- CLINT1 (clathrin interactor 1)
- ARPC2 (actin related protein 2/3 complex subunit 2)
- ANK2 (ankyrin 2)
- ATP6V0A1 (ATPase H+ transporting V0 subunit a1)
- KRT32 (keratin 32)
- CHD8 (chromodomain helicase DNA binding protein 8)
- CARMIL1 (capping protein regulator and myosin 1 linker 1)
- XBP1 (X-box binding protein 1)
- CNOT6 (CCR4-NOT transcription complex subunit 6)
- KCNJ12 (potassium inwardly rectifying channel subfamily J member 12)
- ASXL2 (ASXL transcriptional regulator 2)
- TCERG1 (transcription elongation regulator 1)
- IL6ST (interleukin 6 cytokine family signal transducer)
- ABCC5 (ATP binding cassette subfamily C member 5)
- DNASE1L1 (deoxyribonuclease 1 like 1)
- COL4A3 (collagen type IV alpha 3 chain)
- CD207 (CD207 molecule)
- NQO1 (NAD(P)H quinone dehydrogenase 1)
- CNPPD1 (cyclin Pas1/PHO80 domain containing 1)
- TFAP2A (transcription factor AP-2 alpha)
- EHD3 (EH domain containing 3)
- COL16A1 (collagen type XVI alpha 1 chain)
- CHP2 (calcineurin like EF-hand protein 2)
- AQP1 (aquaporin 1 (Colton blood group))
- COCH (cochlin)
- CYLD (CYLD lysine 63 deubiquitinase)
- APLNR (apelin receptor)
- ABCF2 (ATP binding cassette subfamily F member 2)
- COL10A1 (collagen type X alpha 1 chain)
- ACSBG1 (acyl-CoA synthetase bubblegum family member 1)
- INHBE (inhibin subunit beta E)
- DHRS9 (dehydrogenase/reductase 9)
- GYG2 (glycogenin 2)
- CYP3A43 (cytochrome P450 family 3 subfamily A member 43)
- GPRASP3 (G protein-coupled receptor associated sorting protein family member 3)
- COMMD8 (COMM domain containing 8)
- NOX4 (NADPH oxidase 4)
- PROS1 (protein S)
- MPP3 (MAGUK p55 scaffold protein 3)
- EIF2B3 (eukaryotic translation initiation factor 2B subunit gamma)
- CREB1 (cAMP responsive element binding protein 1)
- DPT (dermatopontin)
- DYRK2 (dual specificity tyrosine phosphorylation regulated kinase 2)
- PRPF18 (pre-mRNA processing factor 18)
- AICDA (activation induced cytidine deaminase)
- NTRK2 (neurotrophic receptor tyrosine kinase 2)
- BICD2 (BICD cargo adaptor 2)
- NRXN3 (neurexin 3)
- MVB12B (multivesicular body subunit 12B)
- BCLAF1 (BCL2 associated transcription factor 1)
- RADX (RPA1 related single stranded DNA binding protein, X-linked)
- CD6 (CD6 molecule)
- CACNG2 (calcium voltage-gated channel auxiliary subunit gamma 2)
- CALU (calumenin)
- ST6GALNAC2 (ST6 N-acetylgalactosaminide alpha-2,6-sialyltransferase 2)
- SLITRK2 (SLIT and NTRK like family member 2)
- KCNQ3 (potassium voltage-gated channel subfamily Q member 3)
- CENPN (centromere protein N)
- DYNLT3 (dynein light chain Tctex-type 3)
- BCAT1 (branched chain amino acid transaminase 1)
- SND1-IT1 (SND1 intronic transcript 1)
- AMPD2 (adenosine monophosphate deaminase 2)
- PIGB (phosphatidylinositol glycan anchor biosynthesis class B)
- BHLHE40 (basic helix-loop-helix family member e40)
- ATG12 (autophagy related 12)
- ANK1 (ankyrin 1)
- CDC42EP4 (CDC42 effector protein 4)
- DNAI2 (dynein axonemal intermediate chain 2)
- AMDHD2 (amidohydrolase domain containing 2)
- ABCA6 (ATP binding cassette subfamily A member 6)
- CAPZB (capping actin protein of muscle Z-line subunit beta)
- ACYP2 (acylphosphatase 2)
- MIA2 (MIA SH3 domain ER export factor 2)
- AKAP13 (A-kinase anchoring protein 13)
- NALF2 (NALCN channel auxiliary factor 2)
- DTX2 (deltex E3 ubiquitin ligase 2)
- SLC37A4 (solute carrier family 37 member 4)
- CAPN9 (calpain 9)
- SH3BP5 (SH3 domain binding protein 5)
- CHRNA4 (cholinergic receptor nicotinic alpha 4 subunit)
- CPNE6 (copine 6)
- NR3C1 (nuclear receptor subfamily 3 group C member 1)
- IKBKB (inhibitor of nuclear factor kappa B kinase subunit beta)
- COPZ1 (coat protein complex I subunit zeta 1)
- CD55 (CD55 molecule (Cromer blood group))
- CEP68 (centrosomal protein 68)
- COX5A (cytochrome c oxidase subunit 5A)
- PUF60 (poly(U) binding splicing factor 60)
- ABCA5 (ATP binding cassette subfamily A member 5)
- LINC00574 (long independently transcribed non-coding RNA 574)
- PTPN21 (protein tyrosine phosphatase non-receptor type 21)
- AQP7 (aquaporin 7)
- IFNW1 (interferon omega 1)
- CREM (cAMP responsive element modulator)
- CCHCR1 (coiled-coil alpha-helical rod protein 1)

Gene set: CPC001 HCC515 24H-jte 907-10.0
